Organism: Homo sapiens
Source: Harmonizome dataset CMAP Signatures of Differentially Expressed Genes for Small Molecules
Set type: small molecule perturbation
Association: gene-small molecule associations by differential expression of gene following small molecule perturbation
Measurement: gene expression by microarray

Increased expression (99):
- ABLIM1 (actin binding LIM protein 1)
- ABTB2 (ankyrin repeat and BTB domain containing 2)
- ADAMTS13 (ADAM metallopeptidase with thrombospondin type 1 motif 13)
- ADARB1 (adenosine deaminase RNA specific B1)
- ADORA1 (adenosine A1 receptor)
- AMN (amnion associated transmembrane protein)
- APPBP2 (amyloid beta precursor protein binding protein 2)
- ATAT1 (alpha tubulin acetyltransferase 1)
- BIN1 (bridging integrator 1)
- BIRC7 (baculoviral IAP repeat containing 7)
- CACNA1G (calcium voltage-gated channel subunit alpha1 G)
- CACNB1 (calcium voltage-gated channel auxiliary subunit beta 1)
- CAV2 (caveolin 2)
- CBFA2T2 (CBFA2/RUNX1 partner transcriptional co-repressor 2)
- CCN3 (cellular communication network factor 3)
- CD6 (CD6 molecule)
- CDC42 (cell division cycle 42)
- CLMN (calmin)
- COLQ (collagen like tail subunit of asymmetric acetylcholinesterase)
- CTSF (cathepsin F)
- DCAF4 (DDB1 and CUL4 associated factor 4)
- DYNC1LI2 (dynein cytoplasmic 1 light intermediate chain 2)
- ESR1 (estrogen receptor 1)
- FCGR3B (Fc gamma receptor IIIb)
- FSCN3 (fascin actin-bundling protein 3)
- GFER (growth factor, augmenter of liver regeneration)
- GFOD2 (Gfo/Idh/MocA-like oxidoreductase domain containing 2)
- GNL3LP1 (G protein nucleolar 3 like pseudogene 1)
- GPR153 (G protein-coupled receptor 153)
- GPR22 (G protein-coupled receptor 22)
- GRIK5 (glutamate ionotropic receptor kainate type subunit 5)
- H2AX (H2A.X variant histone)
- HEYL (hes related family bHLH transcription factor with YRPW motif like)
- HSDL2 (hydroxysteroid dehydrogenase like 2)
- IGF2-AS (IGF2 antisense RNA)
- IL18RAP (interleukin 18 receptor accessory protein)
- IL27RA (interleukin 27 receptor subunit alpha)
- IL6ST (interleukin 6 cytokine family signal transducer)
- ISL1 (ISL LIM homeobox 1)
- KIF1A (kinesin family member 1A)
- KLF12 (KLF transcription factor 12)
- KRT18 (keratin 18)
- LIG3 (DNA ligase 3)
- LILRB3 (leukocyte immunoglobulin like receptor B3)
- MAPK8 (mitogen-activated protein kinase 8)
- MAU2 (MAU2 sister chromatid cohesion factor)
- MMP3 (matrix metallopeptidase 3)
- MUC3A (mucin 3A, cell surface associated)
- MYL11 (myosin light chain 11)
- NEBL (nebulette)
- NFATC1 (nuclear factor of activated T cells 1)
- NXPH4 (neurexophilin 4)
- ODAD2 (outer dynein arm docking complex subunit 2)
- OLFML2B (olfactomedin like 2B)
- OMG (oligodendrocyte myelin glycoprotein)
- OR2B6 (olfactory receptor family 2 subfamily B member 6)
- PAIP2B (poly(A) binding protein interacting protein 2B)
- PCDH11X (protocadherin 11 X-linked)
- PCDHGB5 (protocadherin gamma subfamily B, 5)
- PDLIM5 (PDZ and LIM domain 5)
- PER3 (period circadian regulator 3)
- PKLR (pyruvate kinase L/R)
- PLA2G6 (phospholipase A2 group VI)
- PLSCR3 (phospholipid scramblase 3)
- PMP22 (peripheral myelin protein 22)
- PPP1R14D (protein phosphatase 1 regulatory inhibitor subunit 14D)
- PQBP1 (polyglutamine binding protein 1)
- PTGIR (prostaglandin I2 receptor)
- RAB6B (RAB6B, member RAS oncogene family)
- RHOBTB3 (Rho related BTB domain containing 3)
- RNF40 (ring finger protein 40)
- RPL35A (ribosomal protein L35a)
- S100A11 (S100 calcium binding protein A11)
- SBNO2 (strawberry notch homolog 2)
- SEZ6L2 (seizure related 6 homolog like 2)
- SGCD (sarcoglycan delta)
- SIRPA (signal regulatory protein alpha)
- SLC2A1 (solute carrier family 2 member 1)
- SLC34A2 (solute carrier family 34 member 2)
- SLC67A1-AS (SLC67A1 antisense RNA)
- SLC6A13 (solute carrier family 6 member 13)
- SLN (sarcolipin)
- SNX13 (sorting nexin 13)
- SOX4 (SRY-box transcription factor 4)
- SSX3 (SSX family member 3)
- SULT2B1 (sulfotransferase family 2B member 1)
- TACR1 (tachykinin receptor 1)
- TBX2 (T-box transcription factor 2)
- TEF (TEF transcription factor, PAR bZIP family member)
- TKTL1 (transketolase like 1)
- TMOD1 (tropomodulin 1)
- TNFRSF25 (TNF receptor superfamily member 25)
- TPH1 (tryptophan hydroxylase 1)
- TRAF4 (TNF receptor associated factor 4)
- TRPC3 (transient receptor potential cation channel subfamily C member 3)
- TUBG2 (tubulin gamma 2)
- ULBP2 (UL16 binding protein 2)
- VPS53 (VPS53 subunit of GARP complex)
- ZER1 (zyg-11 related cell cycle regulator)

Decreased expression (98):
- QTRT1 (queuine tRNA-ribosyltransferase catalytic subunit 1)
- DGCR11 (DiGeorge syndrome critical region gene 11)
- PDE6H (phosphodiesterase 6H)
- RIGI (RNA sensor RIG-I)
- NT5DC3 (5'-nucleotidase domain containing 3)
- CEP295 (centrosomal protein 295)
- LATS1 (large tumor suppressor kinase 1)
- ST8SIA4 (ST8 alpha-N-acetyl-neuraminide alpha-2,8-sialyltransferase 4)
- REC8 (REC8 meiotic cohesin complex component)
- TMOD3 (tropomodulin 3)
- FLT4 (fms related receptor tyrosine kinase 4)
- RWDD2A (RWD domain containing 2A)
- PLCD1 (phospholipase C delta 1)
- FAM222B (family with sequence similarity 222 member B)
- TBC1D19 (TBC1 domain family member 19)
- TPST1 (tyrosylprotein sulfotransferase 1)
- HOXA5 (homeobox A5)
- ELP6 (elongator acetyltransferase complex subunit 6)
- ADAM15 (ADAM metallopeptidase domain 15)
- SEMA4D (semaphorin 4D)
- PIEZO1 (piezo type mechanosensitive ion channel component 1 (Er blood group))
- CNTLN (centlein)
- ABHD17B (abhydrolase domain containing 17B, depalmitoylase)
- ST3GAL5 (ST3 beta-galactoside alpha-2,3-sialyltransferase 5)
- SGPP1 (sphingosine-1-phosphate phosphatase 1)
- CHMP7 (charged multivesicular body protein 7)
- DNAJA4 (DnaJ heat shock protein family (Hsp40) member A4)
- GDPD3 (glycerophosphodiester phosphodiesterase domain containing 3)
- HAMP (hepcidin antimicrobial peptide)
- NSD1 (nuclear receptor binding SET domain protein 1)
- IL12RB1 (interleukin 12 receptor subunit beta 1)
- STAG3L4 (STAG3 cohesin complex component like 4 (pseudogene))
- IL22 (interleukin 22)
- CNTN1 (contactin 1)
- RTL10 (retrotransposon Gag like 10)
- DOC2A (double C2 domain alpha)
- ARRB1 (arrestin beta 1)
- EPHX1 (epoxide hydrolase 1)
- LTBP3 (latent transforming growth factor beta binding protein 3)
- ASH1L (ASH1 like histone lysine methyltransferase)
- GSTA4 (glutathione S-transferase alpha 4)
- PROCR (protein C receptor)
- RNASEL (ribonuclease L)
- PGGT1B (protein geranylgeranyltransferase type I subunit beta)
- THEM6 (thioesterase superfamily member 6)
- NXPE3 (neurexophilin and PC-esterase domain family member 3)
- HAAO (3-hydroxyanthranilate 3,4-dioxygenase)
- TRIM25 (tripartite motif containing 25)
- SCUBE3 (signal peptide, CUB domain and EGF like domain containing 3)
- TNFRSF10D (TNF receptor superfamily member 10d)
- DNAJB2 (DnaJ heat shock protein family (Hsp40) member B2)
- SLC7A2 (solute carrier family 7 member 2)
- PEX26 (peroxisomal biogenesis factor 26)
- PHC1 (polyhomeotic homolog 1)
- PTGES2 (prostaglandin E synthase 2)
- IL3RA (interleukin 3 receptor subunit alpha)
- KLRG1 (killer cell lectin like receptor G1)
- SLC17A5 (solute carrier family 17 member 5)
- FBXO31 (F-box protein 31)
- SLC22A14 (solute carrier family 22 member 14)
- INA (internexin neuronal intermediate filament protein alpha)
- FKBP5 (FKBP prolyl isomerase 5)
- PARP16 (poly(ADP-ribose) polymerase family member 16)
- TUBA4B (tubulin alpha 4b)
- DEAF1 (DEAF1 transcription factor)
- STX11 (syntaxin 11)
- GRIP2 (glutamate receptor interacting protein 2)
- INO80D (INO80 complex subunit D)
- GPR27 (G protein-coupled receptor 27)
- ADAM23 (ADAM metallopeptidase domain 23)
- CCDC186 (coiled-coil domain containing 186)
- MDM4 (MDM4 regulator of p53)
- DNAJC3 (DnaJ heat shock protein family (Hsp40) member C3)
- NSUN6 (NOP2/Sun RNA methyltransferase 6)
- GNL1 (G protein nucleolar 1)
- AMDHD2 (amidohydrolase domain containing 2)
- SOX12 (SRY-box transcription factor 12)
- TICAM1 (TIR domain containing adaptor molecule 1)
- ADAMTS5 (ADAM metallopeptidase with thrombospondin type 1 motif 5)
- HPSE (heparanase)
- CNNM3 (cyclin and CBS domain divalent metal cation transport mediator 3)
- VPS33A (VPS33A core subunit of CORVET and HOPS complexes)
- NRBP1 (nuclear receptor binding protein 1)
- CHST7 (carbohydrate sulfotransferase 7)
- BTBD18 (BTB domain containing 18)
- SLC35F6 (solute carrier family 35 member F6)
- TTPAL (alpha tocopherol transfer protein like)
- IFT46 (intraflagellar transport 46)
- GIPC1 (GIPC PDZ domain containing family member 1)
- ABCB4 (ATP binding cassette subfamily B member 4)
- RAB3IL1 (RAB3A interacting protein like 1)
- PRRC1 (proline rich coiled-coil 1)
- OR7E47P (olfactory receptor family 7 subfamily E member 47 pseudogene)
- MC1R (melanocortin 1 receptor)
- ZNF215 (zinc finger protein 215)
- PDZD7 (PDZ domain containing 7)
- ZC3H3 (zinc finger CCCH-type containing 3)
- CD3D (CD3 delta subunit of T-cell receptor complex)

Set: L-methionine sulfoximine-2470
